Set: BRD-K07023879_-666_MCF7_6.0_h_10.0_um
Species: Homo sapiens
Database: Harmonizome dataset LINCS L1000 CMAP Signatures of Differentially Expressed Genes for Small Molecules
Set type: small molecule perturbation
Association: gene-small molecule associations by differential expression of gene following small molecule perturbation
Measurement: gene expression by L1000 assay

Increased expression (56):
AGR2 SIK1 IL6ST 1060P11.3 ARHGEF2 SLC1A4 NAMPT ERP29 GARS1 ASNS TIPARP SLC1A1 SLC38A1 CD55 TFF1 IL1R2 NEBL SERPINA3 SLC7A1 KLF4 BZW2 SH3BP5 KLF6 NFIL3 TNC
TNFAIP6 GPRC5A CYP1B1 MYC DUSP4 RHOB IFRD1 PCK2 MTHFD2 KRT18 CEACAM6 UCP2 DDIT4 SERPINB1 AREG GADD45B S100A7 PHGDH COMP PSAT1 RAP1GAP SNHG32 DUSP5 CHAC1 CRISPLD2
SEMA4D PER1 TBC1D9 NOTCH2 TSC22D3 ZFAND5

Decreased expression (26):
HLA-DQA1 TCEAL9 RPS4Y1 PCK1 COL4A6 FABP4 CD44 XCL1 SLC6A8 HSPA1A TNFSF10 FAIM CKB ACTG2 MXRA7 COL4A5 PRTN3 CCL5 PTHLH ATF5 HPGD BPTF CSTA RNASE1 TGFBR3
GJA1
